# Signature Notch Receptor Activation GSE107748 1

Organism: Homo sapiens
Source: Enrichr library RNAseq Automatic GEO Signatures Human
Set type: genes differentially expressed between conditions of a GEO RNA-seq study

Up-regulated or higher (250):
IGSF5, SNURF, MFNG, MPP4, XYLT1, KIF7, GPR158, DSCR8, NLRP5, ZNF648, GRAP2, MAL2, SPANXB1, MAGEC2, ZNF222, NRIP1, NAP1L3, TP53INP1, IL2RB, ZNF30, TEX101, PAGE2, ACTBP8, ZNF528, GAB3,
GTF3C4, DDX53, NLGN4X, CNTNAP4, ADCYAP1R1, OPN5, EXT1, GAGE12C, HCLS1, GAGE2E, CHIC1, TMEM196, ZNF300P1, MYH2, C5orf58, AC097374.2, SNRPN, SEC31A, TFF2, CREB5, CCDC63, TUBA3C, PAGE5, SLC35F4, ZNF229,
LPIN2, CD3E, TMEM200A, RP11-552J9.1, GAGE2A, CRMP1, KCNK2, NDN, RASL10B, DCAF4L2, ZNF350, ZNF529, CSF1R, ZNF334, SLC17A8, GAP43, AP000593.5, CTAG1B, CT55, PAK2, TXNIP, TEX13D, TEX13C, MYH13, GAGE1,
CNR1, TDRD15, TENM1, ZNF816, SDK1, SSX2B, PELI2, SLITRK1, PTPN7, FOXR2, ZNF260, FBXL7, CRACDL, CCDC8, CHST4, KALRN, FAM133A, DGKB, RHOXF2B, DSCR4, CFAP97, COL21A1, XAGE1A, PLBD1, WNT5A,
SLC6A1, BX004987.1, XAGE2, PSMC1P10, NCBP2, FAM3B, SFMBT2, ZNF93, ZNF300, NKX2-5, SEPTIN11, RNF17, CCND2, MYH8, PAGE2B, EFEMP2, STAT6, LGALS9B, EFNB3, GAGE12D, NAP1L2, WDFY3, IGHVII-44-2, GAGE12J, KRABD1,
BAGE2, FSTL5, ADAM19, DUSP6, NLRP7, HOMER2P1, PAGE3, DNAH8, SLC44A4, UTS2, TIE1, STAC, SMARCA2, ZNF826P, IL23R, ANO5, UBXN10, PKHD1, RP13-34L8.7, FMN1, SERPINF1, SETBP1, RP11-347H15.5, DPYSL3, KLK2,
CD3D, CACNA1C, RFPL4B, ZNF331, KCNH8, ACOX2, MAMDC2, SIAH1P1, MAGEB1, GABRA3, ZNF266, SDK2, ZNF134, ARMCX1, CACNA2D3, PRPH2, DKK2, COL5A1, TRO, BTG4, ST6GALNAC1, BRINP1, GRAP, RP11-794P6.2, GAGE12H,
MAGEB16, MAGEA6, MAGEA1, TUSC3, SAMD3, OPN1LW, ESR1, SSX2, ZNF486, ANGPTL2, SSX1, GUSBP1, SELENBP1, THSD7B, MSI2, SPATA31D1, CTAG2, RGS7, MYT1L, ZNF649, RP11-299H22.3, ZNF71, TGM2, RFPL4A, DPPA2,
CTD-2105E13.6, ASTN1, FTHL17, OR7C1, CT47A11, FAM9C, XAGE3, SYT11, XAGE5, RP11-167P23.2, ZNF577, XAGE1B, CCDC14, ZNF468, ECM1, ENTHD1, ANKRD34C, RP11-408E5.4, ERVW-1, FRG1FP, ZNF717, MAGEA11, MROH2A, CKM, NPFFR2,
KIR3DL2, ZNF600, ZNF788P, IL12RB2, SGCA, CCNG2, AVPR1A, MAGEC1, ZNF239, FAM111A, NAA11, DPPA4, ZNF613, PLXNA4, MAGEA8, ZNF140, RNF168, TPTE, FILIP1, ZNF812P, ESPNL, RXFP1, COL3A1, PNMA5, ADAMTS2

Down-regulated or lower (250):
C6orf52, RBM42, C1orf210, MRM1, LAD1, ATP6V0E1, CFL1, EIF5A, SLC44A2, POMZP3, RNF181, JTB, WIPF3, RUNX1, RAC3, HOOK2, TMEM265, ANTKMT, EFHD2, CDK2AP2, CXCR4, SLC1A5, ATP6V1F, TRNP1, CYB5A,
RBM47, LSM2, MT2A, ADCK2, ANXA11, F12, SOX9, HOXC13, PXDC1, LZIC, SSR3, C6orf132, EIF6, ARHGAP8, TFAP2A, LSM10, NDUFB2, NHSL3, SPINT2, EFNA4, MYDGF, PYCR1, TCEA3, OVOL2, AMOT,
AKIP1, WBP2, DEDD2, DDRGK1, SARS1, MACC1, PRR7, ADGRG1, OAZ1, KRTAP2-3, S100A2, NUDC, KCNN4, SNX8, ZNF488, CRB3, LRATD2, TUFM, RHOD, CEBPB, MPZL2, CLPB, JMJD6, GINS2, DDT,
SIGIRR, TRAPPC1, CXCL16, ZFAND2A, STX10, LMNA, CRACR2B, ZFR2, CCNQ, ALCAM, ETNK2, NHP2, CAPG, IRF5, IFITM3, CHMP4A, ATP8B1, BCL2L12, CCDC12, TMEM147, ACP7, RAB3IL1, CDH1, TMEM54, GUK1,
FUT1, PPIF, CNN2, BANP, TLE6, PAK6, TMEM125, CH17-472G23.2, FGF19, MT1F, OVOL1, MAT1A, SLC50A1, SPR, SLX9, TTLL1, STYXL1, RTKN, RAB17, RSPO4, HLA-DRB1, MDFI, RRAS, PHB1, MRM3,
S100A6, GRPEL1, DDX41, HSPB1, MPV17L2, SYNGR2, TJP3, IFFO2, DEF8, EPN3, CSTB, TFCP2L1, ARPC1B, DEXI, CTDSPL, GAS6, PSMB2, MAP3K6, LTBP3, MICA, PCDH1, ADGRF1, NAXE, SH2D3A, PSMB6,
TRIM15, PRELID1, TENT5A, NIT2, HR, BICDL2, HLA-DRB3, CHPF, BANF1, SLC25A39, RBP7, DNAJB1, THAP8, SPRYD3, KRTAP3-1, VIPR1, ADRA2C, HTR1D, PSORS1C1, PHLDA2, CFD, CLDN7, SRM, TEAD4, CTU2,
FBN3, HMGCL, PLAU, HSD11B2, ERICH2, ST14, TIMM29, KRT8, PKP3, BLVRB, GNB2, SULT2B1, RASSF7, TRIM47, NQO2, OGDH, ZMYND15, AIFM2, BSPRY, KRT19, PPP1R14B, FA2H, LAMP3, CAVIN3, KRT18,
KHDC1L, C1orf35, VSIR, ELMO3, TSR3, MS4A15, ARHGEF37, CDH3, SNRPD3, MMP11, ETV4, IFI30, RPUSD3, FAAHP1, ALDH4A1, COA8, MT1X, S100A11, CTNNBIP1, ARF5, VAMP8, DUSP23, ELFN2, PLEKHA6, LSR,
ESRP1, EN2, MT1E, TARBP2, IRF6, SNRNP25, ASS1, KLC3, ITPA, SLC27A3, SMCO4, RAB25, JUP, SLC67A1, TENT5B, CHST15, TMEM150A, NHS, AP1M2, TMEM141, GAL, NPM3, P4HA2, MANF, LRRN2

Study: GSE107748
